Gene set: Valproic Acid-850 mg/kg in Water-Rat-Bone marrow-5d
Species: Rattus norvegicus
Database: Enrichr library DrugMatrix
Set type: genes differentially expressed in rat or human cells and tissues after a compound
Resource: https://ntp.niehs.nih.gov/drugmatrix/

Up-regulated or higher (319):
Pdcd6, Pabir1, Psmd4, Rnh1, Iah1, Mdh2, Ctla2a, Eef1g, Lrg1, Cdc42, Fcf1, Rab11b, Lcp1, Cndp1, Arpc1a, Skap2, Ahcy, Erp29, Acta2, Gda, Npy, Ndufb5, Trir, LOC100910973, Cdkn1b,
Sod1, Coro1b, Cd74, Sfpq, Selenof, Taldo1, Rbm3, Cox5a, Tomm22, Glod5, Ndufb8, Fmnl1, Cotl1, Degs1, Nop10, Timm13, Hsbp1, Ssr2, C1qb, Samm50, Lsp1, Npm1, Tmem256, Ipo7, Mrps14,
Rnase3, Mrpl17, Cxcl12, Ndufa5, Nap1l4, Serp1, Idh3g, Anapc11, Dohh, Ran, Psma1, Hnrnpf, Fbl, Atp5f1c, Atp5pb, Clu, Lyz2, Rad23b, Ypel3, Trappc1, Rps17, Mob1a, Gbe1, Cks2, Ptpn18,
Fermt3, Fcna, Rps19, Mrps5, Rpl39, Emc6, Dusp2, Atp6v0b, Pccb, Mgat3, Rps11, H2ax, Spon2, Ca2, Ywhag, Rpl35a, Tubb4b, Gadd45gip1, Hmox1, Ppif, Hmgb1, RT1-DMb, Kcna2, Rps7-ps20, Phpt1,
Ywhah, Aif1, Clta, Vdac2, Nlgn2, C1qbp, Akt1, Atp5f1d, Smad5, Tpm4, Plbd1, Tmbim6, Unc119, Limd2, Cmtm7, Psmb7, Bloc1s2, Fam111a, Nbn, Eef1b2, Acly, Cbln2, Csde1, Ptprj, Mrto4,
Psmb10, Tyrobp, Atp6v1c1, Rnaset2, Papss1, Snw1, Psmd13, Psma2, Swi5, Tagln2, Rbbp7, Copb2, Pold4, Rps3a, Llph-ps1, Apoa1, Gar1, Tbca, Bsg, Rab5if, Fkbp11, Igfbp5, C1qc, Psmb9, Myo9a,
Snrpb, Akr1a1, Hck, Psma5, Cdkn3, Rhog, Sdhb, Tsc22d1, Tmem147, Rpl10a, Hikeshi, Mogs, Selenop, Timm17b, Cstb, Cd63, Fth1, Sdf2l1, Hspa8, Apeh, Snrnp40, Pgls, Rps15, Zranb2, Tmem14c,
Dctpp1, Pfdn1, Nap1l1, Mrps23, Chchd3, Tor1aip1, Psmd3, Nxt1, Lamp1, Dcps, F5, Mrpl43, Cox7b, Tmem176a, Scoc, St3gal5, Zfp638, Ybx1, Ptpn11, Cycs, Tceal8, Rraga, Nkg7, Rps10, Ppp1ca,
Rrp7a, Gsta2, Ucp2, Rps20, Nubp1, Katnbl1, Sms, Rnf7, Minpp1, Stmp1, Tuba1b, Usp5, Pecr, Sft2d1, Psmb4, Mrps16, Fcnb, Srd5a3, Hmga2, Rpl23, Klf4, Rpl10, Mrps18b, Mpc1, Sh3bgrl3,
Acp5, Eif4a1, Vsir, Kgd4, Nudt21, Wdr83os, Tacc3, RT1-Da, Hp, RGD1563521, Hcfc1r1, Lgals3, Ciao2a, Rhoa, Spc24, S100a4, Raly, Cox7a2l, Tmem86a, Smim14, Fhl1, Atp5po, Gp5, Ibsp, Mgst1,
Ctss, Cnpy3, Farsb, Psmd6, Septin2, Dnajc3, Mrps7, Psmb3, Alox5ap, Folr1, Ctsz, Rpl6, Pycard, C1h11orf98, Vps51, Slc25a3, Nudt3, Tubb5, Rexo2, Eif4ebp1, Pnp, Cnn2, Micos10, RBMXRT, Mrps25,
Arpc1b, Ndufs7, C18h18orf32, Tpt1, Eif3g, Mif, Msrb1, Lage3, Rpl29, Atp5mc2, Rpl32, P2rx1, Maf1, Pgap6, Fam120a, Tspan3, Cd1d1, Cops9, Lamtor4, Lsm3, Sub1, Atp5mc3, Atp5mc1, Srsf5, Ldha,
Prdx1, Cfl1, Sparc, Apoe, Lamtor2, Ssna1, RGD1561181, Rnasek, Fgl2, Anpep, Rps5, Plac8, Hk1, Psmb2, Psma4, Atp5f1a, Bola3, Babam2, Vps29

Down-regulated or lower (281):
Irf9, Mthfd2, Ddx6, Kcnn4, Imp4, Vipr1, Foxa3, B3GNT1, Asic3, Slc16a3, Cyb5a, Prelid1, Arl5c, Tfrc, Kcnt1, Ccni, Orm1, Ubqln4, Mat2b, Pik3cd, Hemgn, Manf, Bst1, Acsl4, Pip4k2a,
Egln1, Rbm39, Prg2, Adss2, Cd53, Stmn1, Pkib, Stradb, Rb1, Med25, Usp33, Cdr2, Nnt, Btg2, Mylk2, Ap1s2, Hand1, Tmcc2, Cnp, Cd37, Kel, Mov10, Faap24, Sltm, Map4k3,
Wdr26, Txnip, Rack1, Arf5, Dapk1, Cd36, Atp6v1a, Smc3, Myh9, Eef1e1, Rassf5, Clk3, P2rx2, Ppp1cb, Atosb, Tmem43, Slc30a9, Mpst, Ccs, Fech, Calm2, Furin, Chd3, Cr1l, Gpnmb,
Ivns1abp, Gle1, Tmed9, Alad, Hopx, Odc1, Baat, Pip5k1c, Sirt7, Acaa2, Mrpl18, Incenp, Hnrnpm, Eri1, Jun, Supt16h, Jchain, Tln1, Prph, Zfp36l2, Lig4, Tmpo, Rab43, Fam174a, Adra2b,
Wipf1, Tat, LOC685548, Smox, Hmgb2, Gapvd1, Dennd5a, Puf60, Ccdc47, Psmd2, Psma6, Ip6k1, Rab6a, Slc4a1, Mag, Vim, Kti12, Rfc1, Mki67, Rps8, Cept1, Kmt2b, Msl2, Stk38, Stt3b,
Calm3, Numa1, Anxa1, Fam117a, Gss, Tfg, Atp2b1, Macroh2a1, Churc1, Mknk1, Racgap1, Adora1, Pcyt1a, Zfp787, Cdc25b, Ets1, Eif5, Guk1, Mpp1, Dhrs1, Gldc, Gripap1, Rmi1, Hdac1, Snx5,
Cdv3l1, Ifit1, Mkrn1, Alox15, Zfx, Ptpa, Numb, Top1, Memo1, Fen1, Sptbn1, Ptpn6, Fbxl5, Slc6a18, Babam1, Plcl2, Nup107, Prdx2, Ckap5, Cnppd1, Cdkn2c, Trak2, Tcf19, Anp32e, Slc38a2,
Gmfg, LOC120102456, Ankrd13c, Mmp14, Slpi, Nup153, Rbm10, Stk10, Haus4, Sumo3, Popdc2, LOC366772, Txn1, Lcn2, Ebf1, Flna, Usp32, Vdac3, Adra1b, Alas2, Map2k5, Arhgap45, Mrfap1, Fbh1, Fem1b,
Diaph1, Rnps1, Bcas2, Bpgm, Isca2, Uba2, Rsad2, Ypel4, Notch2, Cdc45, Ddx42, Tprg1l, Grm7, Pan3, Abcf1, Dnmt1, Dusp7, Irf7, Ddx54, Tmem50a, Clk4, Abcb6, Thada, Ccr5, Mtmr4,
Brox, Phf2, Hrg, Clcn1, Tcp11l2, Ube2b, Bnip3l, Grpr, Cdipt, Grp, Grk2, Rnpep, Hnrnpk, Ndel1, Atp6ap2, C17h6orf62-ps1, Synj1, Zfp219, Atp13a1, Ankrd10, Xpo7, Tmed7, Gphn, Atp1a3, Ctsh,
Osbpl9, Abcb10, Ybx3, Araf, Nrbp1, Gusb, Urod, Spats2, Arhgap11a, Itpa, Rbm8a, Btf3, Tjap1, Arhgap8, Cox18, Ttyh3, Fbxw5, Lsm14a, Khk, RGD1564906, Glcci1, Tcp1, Mmp9, Serbp1, Ap2m1,
Prps1, Inhbe, Cep85, Rgr, Hipk1, Rnf10
